Gene set: Cabozantinib (S-malate)_HepG2/C3A
Species: Homo sapiens
Database: Harmonizome dataset Tahoe Therapeutics Tahoe 100M Perturbation Atlas
Description: Cabozantinib (S-malate) perturbation in HepG2/C3A cell line (Tahoe Therapeutics)
Set type: drug perturbation
Association: gene-drug perturbation associations by differential expression of gene following drug perturbation
Measurement: gene expression by RNA-seq

Increased expression (100):
- C3 (complement C3)
- GPC6 (glypican 6)
- LRMDA (leucine rich melanocyte differentiation associated)
- IGFBP1 (insulin like growth factor binding protein 1)
- RPL11 (ribosomal protein L11)
- RPS6 (ribosomal protein S6)
- TNFAIP3 (TNF alpha induced protein 3)
- MAP4K4 (mitogen-activated protein kinase kinase kinase kinase 4)
- HNRNPA1 (heterogeneous nuclear ribonucleoprotein A1)
- RPL23 (ribosomal protein L23)
- EEF1A1 (eukaryotic translation elongation factor 1 alpha 1)
- TPT1 (tumor protein, translationally-controlled 1)
- TNS3 (tensin 3)
- MYH9 (myosin heavy chain 9)
- HSPD1 (heat shock protein family D (Hsp60) member 1)
- RPL37A (ribosomal protein L37a)
- EEF2 (eukaryotic translation elongation factor 2)
- RPS12 (ribosomal protein S12)
- RPS8 (ribosomal protein S8)
- ECE1 (endothelin converting enzyme 1)
- EPB41L2 (erythrocyte membrane protein band 4.1 like 2)
- IGF1R (insulin like growth factor 1 receptor)
- GPAM (glycerol-3-phosphate acyltransferase, mitochondrial)
- NPM1 (nucleophosmin 1)
- ZMIZ1 (zinc finger MIZ-type containing 1)
- NACA (nascent polypeptide associated complex subunit alpha)
- RPL13A (ribosomal protein L13a)
- RPL4 (ribosomal protein L4)
- SRRM2 (serine/arginine repetitive matrix 2)
- USP3 (ubiquitin specific peptidase 3)
- RPL26 (ribosomal protein L26)
- ACTG1 (actin gamma 1)
- RPL9 (ribosomal protein L9)
- DOCK4 (dedicator of cytokinesis 4)
- EIF4B (eukaryotic translation initiation factor 4B)
- ENAH (ENAH actin regulator)
- TTC3 (tetratricopeptide repeat domain 3)
- CHD6 (chromodomain helicase DNA binding protein 6)
- RPL34 (ribosomal protein L34)
- RPL35A (ribosomal protein L35a)
- RPLP1 (ribosomal protein lateral stalk subunit P1)
- KRT8 (keratin 8)
- TBL1XR1 (TBL1X/Y related 1)
- RPS20 (ribosomal protein S20)
- ABTB2 (ankyrin repeat and BTB domain containing 2)
- HSPA8 (heat shock protein family A (Hsp70) member 8)
- BCL2L1 (BCL2 like 1)
- RPS17 (ribosomal protein S17)
- OLA1 (Obg like ATPase 1)
- MSI2 (musashi RNA binding protein 2)
- ICAM1 (intercellular adhesion molecule 1)
- PTPN12 (protein tyrosine phosphatase non-receptor type 12)
- LUC7L3 (LUC7 like 3 pre-mRNA splicing factor)
- PCBP2 (poly(rC) binding protein 2)
- RPL37 (ribosomal protein L37)
- IGF2R (insulin like growth factor 2 receptor)
- ID2 (inhibitor of DNA binding 2)
- HNRNPA2B1 (heterogeneous nuclear ribonucleoprotein A2/B1)
- HSP90AA1 (heat shock protein 90 alpha family class A member 1)
- RPL3 (ribosomal protein L3)
- ARL15 (ARF like GTPase 15)
- ANKRD1 (ankyrin repeat domain 1)
- EIF1 (eukaryotic translation initiation factor 1)
- RPS16 (ribosomal protein S16)
- RPL5 (ribosomal protein L5)
- FAT1 (FAT atypical cadherin 1)
- KRT18 (keratin 18)
- SERPINA3 (serpin family A member 3)
- CCN2 (cellular communication network factor 2)
- RPS3 (ribosomal protein S3)
- MDM2 (MDM2 proto-oncogene)
- ANKRD11 (ankyrin repeat domain 11)
- SNTB1 (syntrophin beta 1)
- TPM1 (tropomyosin 1)
- MACF1 (microtubule actin crosslinking factor 1)
- ACTN1 (actinin alpha 1)
- SMYD3 (SET and MYND domain containing 3)
- LGR5 (leucine rich repeat containing G protein-coupled receptor 5)
- LMCD1 (LIM and cysteine rich domains 1)
- PTPRM (protein tyrosine phosphatase receptor type M)
- RPL17-C18orf32 (RPL17-C18orf32 readthrough)
- NAP1L1 (nucleosome assembly protein 1 like 1)
- QKI (QKI, KH domain containing RNA binding)
- RPS15A (ribosomal protein S15a)
- RPS25 (ribosomal protein S25)
- RPS14 (ribosomal protein S14)
- AGFG1 (ArfGAP with FG repeats 1)
- EXOC6B (exocyst complex component 6B)
- PTPRK (protein tyrosine phosphatase receptor type K)
- PACSIN2 (protein kinase C and casein kinase substrate in neurons 2)
- MED13L (mediator complex subunit 13L)
- PTBP3 (polypyrimidine tract binding protein 3)
- SLC23A1 (solute carrier family 23 member 1)
- GOLGA4 (golgin A4)
- MTMR3 (myotubularin related protein 3)
- CCNY (cyclin Y)
- PEBP1 (phosphatidylethanolamine binding protein 1)
- RSU1 (Ras suppressor protein 1)
- RPL7A (ribosomal protein L7a)
- RPLP0 (ribosomal protein lateral stalk subunit P0)

Decreased expression (100):
- SLC38A2 (solute carrier family 38 member 2)
- IGF2 (insulin like growth factor 2)
- ERRFI1 (ERBB receptor feedback inhibitor 1)
- AKAP12 (A-kinase anchoring protein 12)
- EHBP1 (EH domain binding protein 1)
- ACSL4 (acyl-CoA synthetase long chain family member 4)
- FRMD5 (FERM domain containing 5)
- MAML2 (mastermind like transcriptional coactivator 2)
- DCBLD2 (discoidin, CUB and LCCL domain containing 2)
- TFPI (tissue factor pathway inhibitor)
- ENO1 (enolase 1)
- ELL2 (elongation factor for RNA polymerase II 2)
- SAMD4A (sterile alpha motif domain containing 4A)
- TM4SF1 (transmembrane 4 L six family member 1)
- PLOD2 (procollagen-lysine,2-oxoglutarate 5-dioxygenase 2)
- TRIM26 (tripartite motif containing 26)
- MT2A (metallothionein 2A)
- FN1 (fibronectin 1)
- MAGI2 (membrane associated guanylate kinase, WW and PDZ domain containing 2)
- TMEM123 (transmembrane protein 123)
- ATP1B1 (ATPase Na+/K+ transporting subunit beta 1)
- APOB (apolipoprotein B)
- DSPP (dentin sialophosphoprotein)
- NDRG1 (N-myc downstream regulated 1)
- EML4 (EMAP like 4)
- ITGA2 (integrin subunit alpha 2)
- GMDS (GDP-mannose 4,6-dehydratase)
- KDM3A (lysine demethylase 3A)
- GPC3 (glypican 3)
- P4HA1 (prolyl 4-hydroxylase subunit alpha 1)
- NPAS2 (neuronal PAS domain protein 2)
- PDGFB (platelet derived growth factor subunit B)
- DST (dystonin)
- PRAG1 (PEAK1 related, kinase-activating pseudokinase 1)
- ITGB1 (integrin subunit beta 1)
- FNDC3B (fibronectin type III domain containing 3B)
- PEG3 (paternally expressed 3)
- ZBTB20 (zinc finger and BTB domain containing 20)
- DSCAM (DS cell adhesion molecule)
- LDHA (lactate dehydrogenase A)
- VPS54 (VPS54 subunit of GARP complex)
- ARHGAP5 (Rho GTPase activating protein 5)
- STAU1 (staufen double-stranded RNA binding protein 1)
- PTTG1IP (PTTG1 interacting protein)
- UACA (uveal autoantigen with coiled-coil domains and ankyrin repeats)
- RALGAPA2 (Ral GTPase activating protein catalytic subunit alpha 2)
- H1-0 (H1.0 linker histone)
- TXNRD1 (thioredoxin reductase 1)
- STAT1 (signal transducer and activator of transcription 1)
- PLCB1 (phospholipase C beta 1)
- MALT1 (MALT1 paracaspase)
- GCC2 (GRIP and coiled-coil domain containing 2)
- ASPH (aspartate beta-hydroxylase)
- FILIP1L (filamin A interacting protein 1 like)
- MAP4K3 (mitogen-activated protein kinase kinase kinase kinase 3)
- TIMP1 (TIMP metallopeptidase inhibitor 1)
- FAM135A (family with sequence similarity 135 member A)
- GK (glycerol kinase)
- SLC16A3 (solute carrier family 16 member 3)
- LRRTM4 (leucine rich repeat transmembrane neuronal 4)
- UBE2D2 (ubiquitin conjugating enzyme E2 D2)
- SLC38A1 (solute carrier family 38 member 1)
- STK17A (serine/threonine kinase 17a)
- ITPR2 (inositol 1,4,5-trisphosphate receptor type 2)
- ROCK2 (Rho associated coiled-coil containing protein kinase 2)
- FNDC3A (fibronectin type III domain containing 3A)
- WDR45B (WD repeat domain 45B)
- DENND4A (DENN domain containing 4A)
- RUNX1 (RUNX family transcription factor 1)
- GBE1 (1,4-alpha-glucan branching enzyme 1)
- EPAS1 (endothelial PAS domain protein 1)
- ARHGAP18 (Rho GTPase activating protein 18)
- DLC1 (DLC1 Rho GTPase activating protein)
- SCD (stearoyl-CoA desaturase)
- FBF1 (Fas binding factor 1)
- RABGEF1 (RAB guanine nucleotide exchange factor 1)
- VCL (vinculin)
- CCDC146 (coiled-coil domain containing 146)
- RNF19A (ring finger protein 19A, RBR E3 ubiquitin protein ligase)
- NPR2 (natriuretic peptide receptor 2)
- PATJ (PATJ crumbs cell polarity complex component)
- ARL6IP1 (ARL6 interacting reticulophagy regulator 1)
- MBNL2 (muscleblind like splicing regulator 2)
- TAX1BP1 (Tax1 binding protein 1)
- TXNIP (thioredoxin interacting protein)
- LYZ (lysozyme)
- USP34 (ubiquitin specific peptidase 34)
- UBXN4 (UBX domain protein 4)
- TFRC (transferrin receptor)
- EIF3A (eukaryotic translation initiation factor 3 subunit A)
- RNF128 (ring finger protein 128)
- ACSL3 (acyl-CoA synthetase long chain family member 3)
- ZMYND8 (zinc finger MYND-type containing 8)
- MAN1A1 (mannosidase alpha class 1A member 1)
- SPATS2L (spermatogenesis associated serine rich 2 like)
- FTL (ferritin light chain)
- LAMA4 (laminin subunit alpha 4)
- DUSP6 (dual specificity phosphatase 6)
- SPTBN1 (spectrin beta, non-erythrocytic 1)
- ARIH1 (ariadne RBR E3 ubiquitin protein ligase 1)
